Silenced gene: THUMPD1
Species: Homo sapiens
Database: CM4AI KOLF21J CRISPRi Gene Perturbation Atlas, Harmonizome

Up-regulated genes (211):
VXN, ZFYVE28, CEP295NL, AGAP2, MS4A6E, SPACA4, KCNK9, TTC24, RERGL, INKA2, TNFRSF1B, OR6F1, DRC11, RAD54L2, SLC5A11, CDH22, RAB40C, SEPTIN8, SOWAHB, CUL9, SST, SCNN1D, SAXO5, PRR18, EZHIP,
CHST5, CCDC181, TGM5, TTC22, FAM131C, HNF4A, ISLR2, TDRD9, TAL2, SPMAP2L, SULT1A4, LMOD2, SIX6, CTCF, LYST, CD80, EGFLAM, DLEC1, DEFB134, TBX1, GRIN1, ALOXE3, POMT2, SLA, YIPF7,
TBC1D13, CDCP2, RNF10, SYCP1, ABCA8, GHSR, C8orf90, LTB4R2, S100A1, SOX30, ABCD4, C8orf48, SLC9C2, SLC10A5, ACO1, HIPK4, CNTN1, RPS6KB2, PLA2G2C, PLG, HMGCR, TTLL8, SCG2, UGT2B4, NPIPA8,
CALHM1, OR56B4, NUPR1, PCDHA6, SLC26A1, CTXND1, CPTP, ZACN, HBM, CPHXL, TRPM8, KMO, C1orf232, MDM2, SRL, RGPD3, CASS4, CDKN2C, INHBC, FAM221B, BHLHA15, TUT4, PRICKLE4, LRRC32, GPR75,
IL5RA, GARIN6, MYOM3, PON1, GPT, TMIE, SLC17A8, ASB5, ACKR3, ARHGEF38, CD33, KIAA0513, WFDC13, SLC46A2, ATG13, GDPD3, ZNF205, PSKH2, GNAT3, LGALS2, BCAR3, DUSP15, SCN2B, UBE2B, GTSF1,
PCDHA2, PRR23A, MROH9, ADAM18, SAMD5, AJM1, CYP2A13, DLL4, UBQLNL, GCKR, RNF32, CCDC187, LOC124906010, CATSPER1, B4GALNT2, PHF14, ITPA, MPI, ISM2, GID8, KCNK4, ALOX15B, SLC46A3, ARSL, POU3F2,
ALAS1, CHP2, TMPO, VRK1, MAPK11, GSDMA, XCL1, PGA5, ABO, NHLRC4, ZNF575, TMPRSS4, KLRK1, ASNS, NLRP14, NAXD, SFT2D3, OXT, GOLGA6B, ZG16, CD300LG, ZNF560, MXRA5, NUTM2B, TAS2R42,
SLC22A10, CFAP52, APOL6, SIRPG, TMEM100, GFRA3, BORCS8, DDC, GSTT2, SPEGNB, ICAM2, TXNL4B, H4C15, OR56B2, PDILT, IL22RA1, MARCHF6, SCN10A, SPMIP9, GBX1, SSX1, C22orf15, SPI1, RPL38, TEKT5,
DRICH1, PODN, PCDH8, FNDC7, KCNIP3, OR13G1, MAGEA4, ZNF347, LAMA4, CASP4, IRAG2
